SGK1 knockdown 96h PC3
Homo sapiens, Enrichr library L1000 Kinase and GPCR Perturbations

Set type: genes differentially expressed after knockdown, knockout, mutation or overexpression of the named gene
Resource: https://clue.io/

Up-regulated or higher (300):
ACAD10, ACADS, ACOT11, ACSL6, ADGRB3, ADRA1A, ADRA2B, AGGF1, ALDH1L1, ALX3, AMOT, APBB3, AQP1, ARFGEF1, ARMCX4, ATAT1, ATG4B, ATP2B3, B3GALT1, BTRC, C14ORF56, C1orf216, C1QTNF1, C2orf68, C3orf36,
CACNA1E, CACNA1I, CACNB4, CADM3, CASP10, CAT, CATSPERB, CBLB, CCT8L2, CDH5, CDK5RAP3, CHD2, CNKSR2, COX6C, CRHR1, CRYBA4, CRYBB2P1, CSH1, CYP2U1, DCAF13, DCAF4, DCLK2, DDR1-DT, DENND6B, DERL1,
DIAPH2-AS1, DIS3, DLX4, DNAAF11, DNAH2, DNAH9, DNAL4, DOCK6, DOCK9, DPF1, DR1, DUSP12, DUSP21, DYM, EDA, EEF1G, EFCC1, ELP6, EPB41L4A-DT, FAM13C, FAM149B1, FBXW10B, FER1L4, FETUB, FEZ2,
FGF12, FIRRM, FKBP2, FLJ11292, FLJ20712, FUT9, GABARAPL3, GALR1, GAPDH, GCKR, GCNT4, GFM1, GLP2R, GMEB2, GNRH1, GNRHR, GP6, GPKOW, GPR12, GPR15, GPR45, GPR75, GRIN2B, GRM7, GRN,
GRTP1, GUCY1B2, H2AC4, H2AP, H3C12, HAND2, HCN4, HDAC6, HECW1, HEMK1, HEPH, HESX1, HLA-B, HLA-DRB6, HOXA5, HOXD11, HPS1, HR44, HRH2, ID2B, IFNA1, IFNA10, IFNA14, IFNA16, IFNA17,
IFNW1, IGH, IL1RAPL1, IL23A, IL6, IQCK, KCND1, KCNK13, KIAA0509, KIAA1654, KIF2A, KLHL25, KLHL35, KRT32, KRT35, KRTAP2-4, L3MBTL1, LAMB4, LOC100093698, LOC100287387, LOC257152, LOC400084, LOC441601, LOC729164, LRIG2,
LRRN2, LSP1, MAML3, MAP2K5, MAP2K7, MAST2, MC3R, MEAK7, MFSD11, MGC2889, MMP27, MOGAT2, MRE11, MS4A5, MTCL2, MTOR, MYF5, MYO7B, MZT2B, N4BP2L2-IT2, NAG18, NAT8B, NCOA3, NDUFA10, NOS1,
NOX3, NPVF, NR5A1, NSUN7, NT5M, NTNG1, NYX, OGFOD2, OR10H3, OR11A1, OR2J2, OR3A3, OR6A2, OR7A10, OSGIN2, P2RX2, PAK6, PAOX, PAX4, PCDH11X, PCDHA9, PCDHB8, PCDHGA11, PDCD2, PDE4C,
PHIP, PIK3R4, PKD1L1-AS1, PKDREJ, PLA2R1, PLAAT2, PLCH2, PMFBP1, PPBPP2, PPP4R2, PRKY, PRSS23, PSORS1C1, PSPN, PTPRB, PURG, PVT1, QKI, RAD21L1, RALA, RBM26, RBMXL2, RFXANK, RGS7, RHD,
RIMS2, RNF122, RNF17, RPA4, RPAP2, RPL13A, RPL3, RPL7, RPLP0, RPS3A, RPS4X, RPS6, RUFY1, RWDD3, SAYSD1, SBNO1, SCAMP5, SCN10A, SCNM1, SEMA7A, SLC19A4P, SLC24A2, SLC2A4, SLC7A4, SLITRK2,
SMG6, SMIM14, SMIM2, SNRNP35, SP3P, SPIN2A, SSTR3, SUSD5, SYT12, TAAR2, TACR1, TAS2R1, TAS2R10, TAS2R3, TBC1D29P, TBX4, TCF4, TCL6, TDRKH, TMEM177, TMEM8B, TPT1, TRGV5, TRIM10, TRPV5,
TSKS, TUBB7P, TUBG2, UBE2D2, UBE2K, UBXN1, ULK2, USP29, VIPR2, WAS, WASHC5, WBP4, WDR13, WNT2B, WSCD2, ZBTB7A, ZFTRAF1, ZHX3, ZNF143, ZNF221, ZNF23, ZNF287, ZNF721, ZNF81, ZNF839

Down-regulated or lower (300):
ZNF132, LRAT, RAD51D, EXOC5, PLK4, DISC1, RASSF8, PGRMC1, ARK2N, MKRN7P, EMSY, ADORA1, RPL10, DEPDC1, MAFK, NMRK1, AKIRIN2-AS1, GLP1R, TMCO1, NABP1, PLAA, RBM48, MYL9, MYO1B, INVS,
CNOT9, NFKB2, LOC100128640, NKX6-1, NIN, RXRB, MYO5A, TRIM3, WIZ, SLC9A7, AMELY, RHEB, RPS5, MAPRE3, ERO1A, ZCCHC4, NCBP1, CMTM6, NCLN, GPR25, NADK, ORC6, FBXO22, HNF1B, IGHV5-78,
NPY2R, CDC20, KLF8, ADAP1, PPEF2, RAD51, PVR, VAMP3, POLR1F, POLR1E, HS6ST1, RIF1, ZBTB7B, TUBGCP2, HYDIN, NLE1, RAB6A, NME1, TTTY2, TIMM17A, TXNRD3, ENOPH1, HS3ST3B1, UCHL5, PFKFB4,
RANBP1, CD6, STAT2, PPP2R5A, SDAD1, VEGFB, PRIM2, CCL24, AKT2, LNPEP, PPP2R1B, KRT37, EYA3, CEP170B, LHX5, CENPM, DCAF17, SNTB1, GPD2, PLA2G3, RHO, MAP3K12, NECTIN1, ATF7, RPA2,
CNGB3, SPTAN1, STX2, DCAF15, METTL16, NCAPH, DNAAF8, DCTN4, SLC39A9, AURKA, GFRA2, KLHL2, EEF1AKMT2, LOC100505960, NOP16, FAM215A, SLC35C1, NFX1, NAA80, EMC1, PHTF2, CPAP, RPN1, ABCB8, FAT1,
PDPR, CEP55, ZSCAN12, FGF6, SCAND2P, LZTS1, TRIM46, ZNF142, ALDOAP2, IGHG1, ATXN7L1, CAD, ZNF276, TMEM209, ITGB1, TNFRSF10C, CLASP1, PLEKHH3, H2BC14, PCYT1A, LILRP2, GABARAP, H1-1, CHRNB1, SPSB3,
EBF2, BORCS8, SYCP2, MFAP3, DHRS7, PPP1R37, NOS2, NF2, RNF185, EPS15L1, GEMIN4, DFFB, MUSK, PIAS2, FOXM1, SSTR1, ST8SIA2, KCNH4, AP1B1, YAF2, REG1CP, EEF1B2, SLC25A42, MVK, PCNX1,
FABP5, MTAP, MAP3K9, RAB30, AGTR2, EXOG, ALLC, CCDC40, OR2B6, DMAC2, LRIT1, PCDHGB5, WDR77, DGKQ, VPS33A, LBR, CALU, BMP8A, CHRNE, KIFBP, RPL37, GPR176, ZNF79, IMPG2, CCNF,
HEYL, RRN3P1, GTPBP1, MAP7D3, CYTH3, BUB1, LOC100129648, HERC4, HJURP, PLCB2, STAG1, HMG20B, GRK2, ORC5, CENPI, ABCC9, DLGAP2, LINS1, RPL27, UGGT1, AP1G1, DCAKD, TXNRD1, ITSN1, MTHFR,
SLC19A1, PSTPIP1, CHRNB3, THAP3, TIMM9, GTF2A2, SOX14, IFNB1, SOX1, IRF2BP1, LARP4B, RPL3L, TRD, ST14, PSMC3, SGCD, BMP3, SPN, IHH, PDCD1LG2, NTN3, SUV39H2, CENPN, SIRT6, FGF16,
CCDC86, MAPK3, LOC440434, GLE1, RABIF, OTUD7B, LSM5, TMLHE, UBE4B, CAPN10, SLC36A1, USP14, DOK4, CACTIN, RBBP9, CLPTM1, ADPRH, GRIN2D, C16orf95, MAP2K1, TEX264, ZBTB32, BNIP1, IRF3, SNTB2,
FASTKD4, PPIA, RRP8, ETV3, LOC100131298, POLR2C, TLK1, JPT2, SLC7A6, IFNA8, TUBA8, MAPK14, SNAPC3, UCP3, TNP2, DHX34, DMC1, ADAMTS20, IL17A, ACSL1, P2RY10, PAQR5, DDB2, POLG, RAB3D
